Bosentan (hydrate)_SHP-77
Homo sapiens, Harmonizome dataset Tahoe Therapeutics Tahoe 100M Perturbation Atlas

Bosentan (hydrate) perturbation in SHP-77 cell line (Tahoe Therapeutics)

Set type: drug perturbation
Association: gene-drug perturbation associations by differential expression of gene following drug perturbation
Measurement: gene expression by RNA-seq

Increased expression (100):
- GBE1 (1,4-alpha-glucan branching enzyme 1)
- PLOD2 (procollagen-lysine,2-oxoglutarate 5-dioxygenase 2)
- NDRG1 (N-myc downstream regulated 1)
- PGK1 (phosphoglycerate kinase 1)
- DTNA (dystrobrevin alpha)
- WDR45B (WD repeat domain 45B)
- NUP58 (nucleoporin 58)
- GRB10 (growth factor receptor bound protein 10)
- ZNF292 (zinc finger protein 292)
- HSP90AB1 (heat shock protein 90 alpha family class B member 1)
- FAM13A (family with sequence similarity 13 member A)
- RLF (RLF zinc finger)
- KDM3A (lysine demethylase 3A)
- NIPBL (NIPBL cohesin loading factor)
- ENO1 (enolase 1)
- CA8 (carbonic anhydrase 8 (inactive))
- CTNNA1 (catenin alpha 1)
- JAM3 (junctional adhesion molecule 3)
- ZEB1 (zinc finger E-box binding homeobox 1)
- ERRFI1 (ERBB receptor feedback inhibitor 1)
- FMNL2 (formin like 2)
- ERO1A (endoplasmic reticulum oxidoreductase 1 alpha)
- MATR3 (matrin 3)
- AKT3 (AKT serine/threonine kinase 3)
- TRIO (trio Rho guanine nucleotide exchange factor)
- UBR5 (ubiquitin protein ligase E3 component n-recognin 5)
- CAMTA1 (calmodulin binding transcription activator 1)
- MED13L (mediator complex subunit 13L)
- PTK2 (protein tyrosine kinase 2)
- NAP1L1 (nucleosome assembly protein 1 like 1)
- PUM2 (pumilio RNA binding family member 2)
- TOP2B (DNA topoisomerase II beta)
- HIVEP2 (HIVEP zinc finger 2)
- SSBP2 (single stranded DNA binding protein 2)
- ADAM10 (ADAM metallopeptidase domain 10)
- DYRK1A (dual specificity tyrosine phosphorylation regulated kinase 1A)
- HSPA5 (heat shock protein family A (Hsp70) member 5)
- PPME1 (protein phosphatase methylesterase 1)
- MDGA2 (MAM domain containing glycosylphosphatidylinositol anchor 2)
- ELL2 (elongation factor for RNA polymerase II 2)
- BNIP3L (BCL2 interacting protein 3 like)
- PPP2R2A (protein phosphatase 2 regulatory subunit Balpha)
- HSP90B1 (heat shock protein 90 beta family member 1)
- PJA2 (praja ring finger ubiquitin ligase 2)
- AUH (AU RNA binding methylglutaconyl-CoA hydratase)
- NBAS (NBAS subunit of NRZ tethering complex)
- PARD3 (par-3 family cell polarity regulator)
- LCORL (ligand dependent nuclear receptor corepressor like)
- KMT2C (lysine methyltransferase 2C)
- NRG1 (neuregulin 1)
- RTN4 (reticulon 4)
- ADARB2 (adenosine deaminase RNA specific B2 (inactive))
- AHR (aryl hydrocarbon receptor)
- TRA2A (transformer 2 alpha homolog)
- PAPOLA (poly(A) polymerase alpha)
- MARCHF6 (membrane associated ring-CH-type finger 6)
- TFRC (transferrin receptor)
- ELP2 (elongator acetyltransferase complex subunit 2)
- TPD52 (tumor protein D52)
- GPC6 (glypican 6)
- CCNY (cyclin Y)
- RBPJ (recombination signal binding protein for immunoglobulin kappa J region)
- LIFR (LIF receptor subunit alpha)
- FAM162A (family with sequence similarity 162 member A)
- KDM1A (lysine demethylase 1A)
- TBL1XR1 (TBL1X/Y related 1)
- TNRC6B (trinucleotide repeat containing adaptor 6B)
- RNMT (RNA guanine-7 methyltransferase)
- ANKRD10 (ankyrin repeat domain 10)
- MXI1 (MAX interactor 1, dimerization protein)
- NPM1 (nucleophosmin 1)
- POU2F1 (POU class 2 homeobox 1)
- SRSF4 (serine and arginine rich splicing factor 4)
- EGLN3 (egl-9 family hypoxia inducible factor 3)
- XRN2 (5'-3' exoribonuclease 2)
- PSME4 (proteasome activator subunit 4)
- STC1 (stanniocalcin 1)
- EXT1 (exostosin glycosyltransferase 1)
- BTAF1 (B-TFIID TATA-box binding protein associated factor 1)
- CAMK1D (calcium/calmodulin dependent protein kinase ID)
- BMERB1 (bMERB domain containing 1)
- RORA (RAR related orphan receptor A)
- DCUN1D4 (defective in cullin neddylation 1 domain containing 4)
- MIMS1 (mitochondrial inner membrane structural 1)
- KDM6A (lysine demethylase 6A)
- YY1AP1 (YY1 associated protein 1)
- CHD1L (chromodomain helicase DNA binding protein 1 like)
- BBX (BBX high mobility group box domain containing)
- KMT2E (lysine methyltransferase 2E (inactive))
- PIAS2 (protein inhibitor of activated STAT 2)
- CLINT1 (clathrin interactor 1)
- NCKAP1 (NCK associated protein 1)
- ACTR3 (actin related protein 3)
- MYH9 (myosin heavy chain 9)
- CNOT2 (CCR4-NOT transcription complex subunit 2)
- PICALM (phosphatidylinositol binding clathrin assembly protein)
- USP37 (ubiquitin specific peptidase 37)
- YWHAZ (tyrosine 3-monooxygenase/tryptophan 5-monooxygenase activation protein zeta)
- LUC7L3 (LUC7 like 3 pre-mRNA splicing factor)
- XPO1 (exportin 1)

Decreased expression (100):
- PDE10A (phosphodiesterase 10A)
- GRIK1 (glutamate ionotropic receptor kainate type subunit 1)
- VGF (VGF nerve growth factor inducible)
- HSP90AA1 (heat shock protein 90 alpha family class A member 1)
- FGF14 (fibroblast growth factor 14)
- MT2A (metallothionein 2A)
- TENM1 (teneurin transmembrane protein 1)
- EGR1 (early growth response 1)
- SLC7A2 (solute carrier family 7 member 2)
- FTL (ferritin light chain)
- CPE (carboxypeptidase E)
- SNTG1 (syntrophin gamma 1)
- RIT2 (Ras like without CAAX 2)
- SASH1 (SAM and SH3 domain containing 1)
- SYT1 (synaptotagmin 1)
- ROBO1 (roundabout guidance receptor 1)
- KCND2 (potassium voltage-gated channel subfamily D member 2)
- ADGRL2 (adhesion G protein-coupled receptor L2)
- TSHZ2 (teashirt zinc finger homeobox 2)
- AP1S3 (adaptor related protein complex 1 subunit sigma 3)
- CALCA (calcitonin related polypeptide alpha)
- NOVA1 (NOVA alternative splicing regulator 1)
- NKAIN2 (sodium/potassium transporting ATPase interacting 2)
- PEX5L (peroxisomal biogenesis factor 5 like)
- RPS3 (ribosomal protein S3)
- SGIP1 (SH3GL interacting endocytic adaptor 1)
- RIMS2 (regulating synaptic membrane exocytosis 2)
- RNF213 (ring finger protein 213)
- NCKAP5 (NCK associated protein 5)
- CCDC88A (coiled-coil and HOOK domain protein 88A)
- PCDH9 (protocadherin 9)
- STAT1 (signal transducer and activator of transcription 1)
- INHBA (inhibin subunit beta A)
- CACNA2D1 (calcium voltage-gated channel auxiliary subunit alpha2delta 1)
- PFN1 (profilin 1)
- PLCB1 (phospholipase C beta 1)
- KIAA0825 (KIAA0825)
- POLR2A (RNA polymerase II subunit A)
- SUPT16H (SPT16 homolog, facilitates chromatin remodeling subunit)
- CNKSR3 (CNKSR family member 3)
- PEG10 (paternally expressed 10)
- WWOX (WW domain containing oxidoreductase)
- GPC5 (glypican 5)
- KIF26B (kinesin family member 26B)
- P4HB (prolyl 4-hydroxylase subunit beta)
- IRS2 (insulin receptor substrate 2)
- TMSB10 (thymosin beta 10)
- RPS19 (ribosomal protein S19)
- POTEF (POTE ankyrin domain family member F)
- IGF1R (insulin like growth factor 1 receptor)
- GSE1 (Gse1 coiled-coil protein)
- SLC35F4 (solute carrier family 35 member F4)
- DGKB (diacylglycerol kinase beta)
- ST18 (ST18 C2H2C-type zinc finger transcription factor)
- ACTG1 (actin gamma 1)
- MT1X (metallothionein 1X)
- KCNB2 (potassium voltage-gated channel subfamily B member 2)
- S100A9 (S100 calcium binding protein A9)
- FOXP1 (forkhead box P1)
- ITPR2 (inositol 1,4,5-trisphosphate receptor type 2)
- KLHL29 (kelch like family member 29)
- CACNA1D (calcium voltage-gated channel subunit alpha1 D)
- SIK2 (salt inducible kinase 2)
- KCNJ6 (potassium inwardly rectifying channel subfamily J member 6)
- CHST8 (carbohydrate sulfotransferase 8)
- EEF2 (eukaryotic translation elongation factor 2)
- PPARGC1A (PPARG coactivator 1 alpha)
- RPS21 (ribosomal protein S21)
- PHF14 (PHD finger protein 14)
- ADAR (adenosine deaminase RNA specific)
- TCF7L2 (transcription factor 7 like 2)
- RPS8 (ribosomal protein S8)
- MCL1 (MCL1 apoptosis regulator, BCL2 family member)
- FAAH2 (fatty acid amide hydrolase 2)
- TRAPPC9 (trafficking protein particle complex subunit 9)
- EXOC4 (exocyst complex component 4)
- RALYL (RALY RNA binding protein like)
- COL22A1 (collagen type XXII alpha 1 chain)
- PBX3 (PBX homeobox 3)
- MYCBP2 (MYC binding protein 2)
- EIF4A1 (eukaryotic translation initiation factor 4A1)
- NALF1 (NALCN channel auxiliary factor 1)
- PDE4B (phosphodiesterase 4B)
- GLIS3 (GLIS family zinc finger 3)
- ARB2A (ARB2 cotranscriptional regulator A)
- IFI6 (interferon alpha inducible protein 6)
- SLC36A4 (solute carrier family 36 member 4)
- PACS1 (phosphofurin acidic cluster sorting protein 1)
- RPS14 (ribosomal protein S14)
- LSAMP (limbic system associated membrane protein)
- RPS12 (ribosomal protein S12)
- CDK13 (cyclin dependent kinase 13)
- RPL26 (ribosomal protein L26)
- HNRNPC (heterogeneous nuclear ribonucleoprotein C)
- TOP2A (DNA topoisomerase II alpha)
- IGFBP2 (insulin like growth factor binding protein 2)
- AUTS2 (activator of transcription and developmental regulator AUTS2)
- RPL19 (ribosomal protein L19)
- NUCKS1 (nuclear casein kinase and cyclin dependent kinase substrate 1)
- KCTD8 (potassium channel tetramerization domain containing 8)
